Organism: Homo sapiens
Source: Enrichr library HDSigDB Human 2021
Set type: gene signatures collected for Huntington's disease research
Resource: https://www.hdinhd.org/

Genes (82):
SERBP1, KPNB1, GSPT2, ACTN4, SNRPB, DDX21, RPL17, TXNDC5, HSD17B4, PTGES3, RPL29, H2AX, ZFP30, LIN28A, HSP90B1, SNURF, TCP1, PRDX6, GAPDH, EIF5A, H2BC13, RPS4X, RPS18, PKM, RPS11,
DBN1, GANAB, RPS19, PCBP2, TP53, GDI2, HSP90AA1, CALR, UBB, H2BC5, PFN1, NACA, H2AC12, RPL34, RPS27A, IGF2BP1, PCBP3, EIF5AL1, RPL38, VDAC1, RACK1, ACTN1, HSP90AA4P, LUC7L3, RPL6,
H2AC8, RPL23, RPS13, PHGDH, RBBP4, C1QBP, CLIC1, SNRPN, UBA52, PPIB, XRCC6, HNRNPL, YWHAE, TPI1, UBC, RPS3A, PHB2, RPL10A, RPLP1, CANX, HSP90B2P, EIF5A2, H1-5, LPCAT1, H2AJ,
H2AC7, SSB, GSPT1, SSRP1, EEF1B2, ACTG1, H2AC4

Gene list: Differentially Expressed Proteins In iPSCs From HD Patient And Controls PMID30713489
Study: PMID:30713489
